Organism: Homo sapiens
Source: Harmonizome dataset Tahoe Therapeutics Tahoe 100M Perturbation Atlas
Set type: drug perturbation
Association: gene-drug perturbation associations by differential expression of gene following drug perturbation
Measurement: gene expression by RNA-seq

Increased expression (100):
HSP90AB1 RPS12 HSP90AA1 B2M RPS8 RPL37A RPL9 RPS3 CD46 GPRC5A RPS2 RPL36 FTL AREG KTN1 NDRG1 CEMIP RPS29 TPM3 HNRNPA2B1 MCL1 PLAUR RPS6 TMSB4X CTNNB1
PNN VCL FOSL1 HNRNPH1 COX6C RPS27 RPL21 MYL6 RPS25 RPS17 TUBB4B PLEC ERRFI1 EZR UQCRB JUP CCNY NPM1 LGR4 SRSF5 RPS19 RPL13A ITPRID2 ANP32B RPL36A
RAN NAP1L1 RPS13 TPM4 UBA6 EPB41L2 NDUFB4 SREK1 TOP2A PDCD5 ENO2 DHRS2 TNS4 RPL31 IER2 VIM RPL3 DNM2 TNFRSF21 CENPF SLC25A5 RPL17-C18orf32 NR4A1 DUSP6 RPL14
RPL23 SOD1 SET EPHA2 HDGF SRRM2 MICOS10 CXCL8 RPL7A B3GNT5 AKAP9 ARRDC3 EGR1 SLC20A1 SERPINE1 TRA2A SMC4 FAM13A RPS26 DNAJC5 ARLN NMU NCAPG2 CENPE VDR

Decreased expression (100):
GAPDH, HSPA5, NPSR1, ATP1B1, AHNAK, CD55, ALCAM, SPTBN1, ANXA2, TPT1, SLC7A11, HSP90B1, ACTG1, AGAP1, SLC12A2, TMSB10, PIGR, GPHN, BCAT1, FAT1, DSG2, LOC112694756, KRT8, KRT18, MUC5AC,
S100A6, H1-0, GMDS, AGR2, LPP, EPCAM, MAML3, MYO1E, ZBTB20, FHIT, MED13, ANTXR2, CANX, ONECUT3, DIAPH2, UBC, DSCAM, ABLIM1, ZC3HAV1, ERC2, YWHAZ, FTH1, HSPD1, GREB1L, DSPP,
CCND1, MUC6, HDLBP, POF1B, NFIA, LRRFIP1, PARD3, ACTN4, GRIN2B, PATJ, RIGI, LRBA, NALF1, CADPS, RAB1A, RPL34, EHBP1, TNFRSF10B, CEACAM5, EXT1, TFF1, PDE4D, PITPNC1, SAMD5, CDK6,
LMO7, ROCK2, NCOR1, EEF1A1, TTC3, PDIA3, SBF2, CCSER1, SMYD3, PTPRK, HMGB1, MUC17, PGK1, FOXP1, EIF4A1, PABPC1, SLC35F3, RSL1D1, IARS1, MECOM, FLNB, MSI2, KRT19, GRB10, RPLP0

Gene set: Pentamidine (isethionate)_LS 180
Pentamidine (isethionate) perturbation in LS 180 cell line (Tahoe Therapeutics)
